Gene set: (S)-Crizotinib_HepG2/C3A
Species: Homo sapiens
Database: Harmonizome dataset Tahoe Therapeutics Tahoe 100M Perturbation Atlas
Description: (S)-Crizotinib perturbation in HepG2/C3A cell line (Tahoe Therapeutics)
Set type: drug perturbation
Association: gene-drug perturbation associations by differential expression of gene following drug perturbation
Measurement: gene expression by RNA-seq

Increased expression (100):
FN1, IGF2, AKAP12, SERPINA1, SERPINA3, VCL, HIVEP2, DCBLD2, SPTBN1, PLIN2, TF, DSPP, DST, SAMD4A, VEGFA, ITGAV, SCD, ASPH, ITGB1, ATXN1, LRMDA, GBE1, GPC6, GMDS, LCOR,
ACTR3, ACSL3, MAGI2, APLP2, LPP, SVIL, MAP4K4, ARHGAP9, SESTD1, DTNA, PRELID2, FRMD5, FLNB, SUPT3H, SLC41A2, ERO1A, PCCA, TBL1XR1, RTN4, ARL5B, CAMK2D, TRIO, VMP1, STK39, PITPNC1,
POTEF, FAM13A, ASAP1, CYP51A1, ANXA3, LDHA, FNDC3B, BBX, PLXDC2, KDM4C, PTBP3, MYO1B, DISC1, SEC24A, MYH9, FHIT, DYRK1A, FKTN, YAP1, ATP1A4, PAWR, PDIA6, ZZZ3, UBE2E3, PLEKHA1,
RAD51B, BNIP3L, ACSL5, DCBLD1, SLC2A3, RPL3, ZC3H11A, CCNY, DIAPH1, JARID2, SRGAP1, AHR, IL6ST, EEF1A1, RCOR1, FBXL17, FERMT2, SOX5, RASAL2, RAPGEF6, AGFG1, SFTPA2, RAB3B, STK38L, NEDD4L

Decreased expression (100):
SERPINE1, TPT1, GPC3, ACSL4, MT2A, RPS6, RPS8, RPL37A, APOB, RPS19, SDC4, HSP90B1, RPS24, FTL, RPL35A, RPL11, NKD1, RPS12, RPL31, TM4SF1, RPS3, RPL34, PABPC1, RPS27A, GNAS,
MARCKS, RPLP1, ATP1B1, NAP1L1, PEG3, RPL5, HSPD1, TMSB10, LOC112694756, RACK1, RPL26, RPL12, RPL9, KIF21A, RPS21, RPL19, MDM2, RPL37, APOA2, ARL6IP1, IGF1R, RPL23, APOE, GDF15, DDX5,
HSP90AA1, UBE2D2, AMBP, TIMP1, RPS13, IER3, TRIM26, C3, DDIT4, RPL7, RPLP2, RPLP0, PTTG1IP, CPE, PRRC2C, RBM25, RPL13A, ELL2, PNRC1, ARFGEF2, GCC2, B2M, RERE, EIF3A, RPS25,
RBM39, SLC38A1, TAX1BP1, RPL17-C18orf32, RRBP1, DHRS2, RPS29, DSCAM, RPL27A, TNFSF14, PTMA, GAPDH, PTPRF, RPS16, CHST15, APOA1, RNF213, LCN2, ITPR2, RPS23, NCOA7, HSPA5, WDR45B, H1-0, RAD21
